# GSE77108 6 V 9 SAHA HUMAN

Organism: Homo sapiens
Source: Enrichr library RummaGEO DrugPerturbations 2025
Set type: genes differentially expressed after treatment with a drug or compound
Resource: https://rummageo.com/

Up-regulated or higher (793):
NDRG1 VSIG2 MAP2K6 LRP11 GJC3 CCNB2 SERPINH1 CPXM2 CDKN2A KIF5B THSD7A TSPAN8 RAPGEF5 NCAPG PROC FBN1 SACK1D ADAMTSL1 CCDC69 SERPIND1 SH2D3C C1QTNF6 E2F7 SULT1E1 GGH
FBXW7 SGO1 UBE2C TIPE3 SHCBP1 BEX3 FASN SYNE3 NHSL2 MDK RNF13 STOM DLGAP5 ARHGDIB CNRIP1 AURKA CARD16 GRB14 RRM1 TEK HMGN3 CNN2 ZNF185 TGFBR2 ARL6IP1
KIF18B ST6GALNAC3 ZNF532 MAD2L1 NPR1 SEMA3F AP2B1 PPFIBP1 GBA2 GPRC5B POSTN ASPM DDIT4 GIMAP1 HTATIP2 TMEM74 NREP ZCCHC3 NRM ANGPTL2 TMPO ACBD7 NSMAF TTK NYNRIN
TP53I3 S1PR1 ARHGEF3 GNA13 DOCK5 PSME4 COL3A1 SCHIP1 IGFBP4 HMGB1 SLCO2A1 CENPK RAD51AP1 MT1E MRPL40 TRIP13 ARMCX1 PNRC2 H4C15 TK1 SERPINB6 SLC8B1 TOP2A MXD3 NOMO1
STAT5B TPX2 SH3D19 ADGRE5 CLSPN MYOF B3GALT4 EIF2S3 IGF2BP3 HNRNPC YES1 GAL3ST4 TBC1D4 CTSC FKBP11 SLC6A6 WARS2 NCAPH TFDP1 PRR11 PLCL2 APOBEC3B PRR29 NGEF ATG4A
ANPEP KLF4 KLHL4 GIMAP6 KIF22 DNMT3A SMTN TMEM37 CKS2 MANSC1 PSRC1 KLF3 KNSTRN PPM1D TRIM69 GLG1 CGNL1 DHRS3 RAI1 HVCN1 NOTCH4 POLK YBX3 GBP1 TPGS2
GPSM2 GALNT6 CTHRC1 TCF19 TGIF1 ATP2A3 CCNB1 DBF4B WDR62 PRTFDC1 POTEF ANKRD28 CDC20 LMNA H2AX TXNL1 ATP1A4 LY75-CD302 CALM3 YPEL2 TM6SF1 PARPBP FUT8 OR6K3 DYSF
CDC45 SELL CCBE1 H2BC3 NALCN PSIP1 IPO11 ITGB4 LMNB1 INPP5D FST FZD4 TOGARAM1 ANK1 SH3BGRL3 CH25H MUSK HRNR ZDHHC13 DEPDC1 ZFYVE1 FADS2 PLTP ABCA8 CLIP3
CDCA8 CDKN3 MCUB SLC25A21 UIMC1 KLHDC3 XTBD1 ASPH CENPW ADGRF5 UACA SLC40A1 WWC1 HACD4 LAMC2 ZNF467 ITGA5 NDC80 NUDCD1 TARBP2 NAAA ESAM CCNF TPST2 PCBP2
PTPN18 KRT15 KIF20A CARHSP1 ECE1 ANTXR1 CCDC18 CDH5 PELI1 TSPAN5 DDB2 AHNAK TFPI RALA FOXM1 EPCAM ANXA3 ATXN1 KIF2C CAPRIN2 SCN8A H2AZ1 TXNIP RNASE1 PRSS3
CCNG1 CMTM6 KHDRBS1 AIDA HNRNPUL1 CRBN CDPF1 APOF CAPN2 KIF24 POC1A TNFSF10 DDX46 PRPSAP1 MLC1 UBE2R2 EPB41L4A SLC10A1 C1orf21 SAAL1 CIP2A PECAM1 CDC27 TNFRSF10C LRRC8C
GCHFR EPS15 LRRFIP1 DUT PTGS1 CASP7 GNPDA1 PCDHB16 FRMD6 HIF3A APAF1 FAM168A BTG2 PPP1R2 GRK7 STX17 MCFD2 ADGRG1 CENPA MTRF1L MAMDC2 SUMO2 ABCC4 TNFSF4 MYO7B
GTSE1 ADAM23 SESN1 MAP3K20 ECI2 ERCC6L PRUNE2 EZR MTMR2 ECT2 PLAUR BUB1B DLGAP1 MIDEAS CAVIN2 SYT12 TBC1D1 ZEB1 ABI3 ST3GAL5 VEZT NUMA1 MTMR11 DHFR STMN1
AEBP1 SRPX LXN AURKB RPA3 ITPRID2 LBR COQ2 PRKAR2B CDCA5 GLYAT CD109 RGS10 DHX34 STARD8 CALCRL PDE3A ETS1 TTC9B ANLN QPCT SLC25A5 CKS1B ARL4A PTPRE
COPS8 KIFC1 CPNE1 RBBP7 ARPC2 DDR2 LSM5 PDE7B PIMREG CD34 HMMR PLCD4 HLA-DRB3 BTN3A1 PLK4 PIEZO2 PIR DDIAS ADGRG6 KCTD9 AIF1L GRIN2D ZCCHC14 PDE8A PRPF38B
INCENP EFR3A VCAN FOXP1 FGL2 ADAMTS18 SH3BGRL2 CFL2 CHD3 TMSB10 KIF4A KIF14 PLP2 NT5E RELB FANCD2 APOBEC3C CACYBP PPM1F NSG1 FOXD4L3 SASH1 CDKN2C COL1A2 RHOA
TMT1A CYTL1 C12orf75 SLC9A1 SKA3 SKA1 PPP1R16B CRHR2 CEP55 CDC25C BTG1 FMNL3 H3C7 BUB1 ITPR3 PODXL NIN CD59 HDAC1 MATN3 ARPC5 SLTM NRGN KIF20B BIRC5
NDE1 ERAP2 PARP12 PTK2 GSTO1 FBXO30 IGF2BP2 PLOD2 MKI67 ARF1 POGLUT2 RBFOX2 WASHC5 ITGA6 EIF1B FYN RSPO3 SAP30 ARAP1 CENPI GLUL FAM107A MYO10 CCNP GPR4
GIMAP2 NUF2 GARRE1 HJURP COX20 RAB27A HLA-E MAP4K2 AFAP1L1 TMCC3 GALNT1 PCLAF ANKRD44 PTPRK B4GALT3 NUSAP1 FLT1 KPNA2 ZNF438 SPATS2L CDC25B ROBO4 SPNS2 IKBKB TEF
MTUS1 NCAPD2 RRM2 KCNAB1 KIF11 PTGFRN ABLIM3 MAP4K4 SEC14L2 GNB4 CD93 CDCA2 DIAPH3 KTN1 CD99 EFHD2 KITLG GABBR2 NRBP1 TMEM106C CKAP2 SPC25 SH3RF3 ZWINT FBLN5
STRBP ZNF521 CKAP2L CD320 NANOS3 SLC4A8 NUDT1 CENPM RALB SAPCD2 TRIM25 CCDC80 ATF6B CAV1 SLC6A17 P4HA2 ADA2 UBE2T ST8SIA4 ARHGAP19 HIP1 TUBA1C COL24A1 EIF2A NTAN1
REC8 LDLR CROT C2orf69 P3H1 PLK1 PPT1 VIM CDK1 HMGB2 H2AZ2 GAS2L3 ARPC1A PPARG AMIGO2 ADGRL2 HSPA12B APLN OAS3 RCN1 ARRB1 FUCA2 FSCN3 HOPX ARHGAP4
ABCA6 RACGAP1 CKAP5 KRT19 CENPH LIPG KIF18A SKA2 PLCD1 APOL6 TAF9 DOCK9 JAK1 DDX39A BBC3 PLAT PPIA PLEKHO1 INSYN2B SMARCA1 HBP1 BMX TNFRSF10B TBC1D15 NCAPD3
GDPD5 ARHGAP18 DIAPH1 ELOF1 HHIPL1 KIF23 S100A10 PUDP POU2F2 FXR1 JAM3 ESPL1 SGO2 RPUSD4 CRTAP TIFA NDUFA2 GRID1 NPEPPS CENPF EPHB2 TGM2 RAD21 C18orf54 SELENOP
MGAT4A CDCA3 FOXO1 TNIP1 CCNI CENPE PNKP PTP4A2 SYNPO2 HMGCS1 MALL EDA2R NPAS2 STT3B DEK GPX3 HLA-DPA1 VTA1 GNG11 IQGAP3 COLEC12 MMRN2 ANTXR2 RPL39L ACTG1
ADAM19 SORBS2 INSIG1 GRAMD1B PHF19 MYBL2 EPHA4 BZW1 TGFBI SGCE TYMS CCNA2 MFAP2 HMGN2 SUSD1 UBE2S APOL3 CDK5RAP2 MEP1B LIMA1 POGLUT3 GFPT2 PREX1 RASSF3 GLTP
MYZAP GPX7 DDIT4L IL1R1 NAGA SHE RAB33B ERG KCNH8 SMC4 FLOT2 NDRG4 DENND3 EPB41L5 TIE1 SMAGP DEPDC1B ARHGAP11A SPTBN1 CAV2 HYAL2 WNT9A PTGIS CST4 PTTG1
GMFG CHST3 HMGCR ZNF22 PBK RAC2 MCM7 LMNB2 FRY HFE PCOLCE2 JPT1 PROCR RPL22L1 NEK2 DOCK10 SMAD9 ACVRL1 NSD2 ELMOD1 DCBLD2 TNIK TNFSF18 COL17A1 SPC24
B3GNT5 CHST11 TIPE1 LRRC32 LTBP1 ZNF217 KNL1 PHACTR4 NCOR1 RPN2 VPS26C RBM33 ITGB3 PDGFRL SPAG5 SDCBP PHLDB2 ANK3 MINDY4 DCAF6 HHEX BCL6B SMARCD1 H1-10 PLEK2
PRKCSH AXL DAPK1 DPYSL3 SEMA4B SVIL TROAP HMGB3 PDE2A SLC35D2 ANKRD27 MYO1E DOCK6 PAPPA2 TENM3 DHDDS BTN3A2 NOVA2 HNRNPA1 SLC2A3 CCDC25 GOLM1 TNFRSF6B RCE1 POLH
KIF15 PRELID2 PXMP2 PRKACB MGARP TM7SF3 PPP1R3C KDR ICAM2 LRRC17 VEPH1 SH3BP5 NCAPG2 RALGAPA2 UBE2O TM4SF1 CDYL TBC1D2 SH3KBP1 LETM2 BMF SCARA3 ACVR1B TACC3 IFI6
USP18 PRC1 ADAM9 TECPR1 CLDN5 ANP32E TXNDC2 RAB15 MARCHF3 CATSPERZ CD55 ITGB8 HDGF TULP3 OIP5 CDYL2 GIMAP8 COLGALT1

Down-regulated or lower (446):
AARSD1 ABCA3 ABI3BP ABL1 ACHE ACKR1 ACO1 ADA ADAR ADCY6 ADGRA3 ADGRB3 ADSS1 AFAP1 AIRIM AJUBA AKR1B10 ALDH1A3 ALDH1L2 ALG11 AMOTL2 ANAPC5 ANGPTL4 ANKRD1 AP1S3
AP5B1 APBB3 APEX2 APLP2 APP ARHGEF25 ARIH2 ASB1 ATF5 ATP2A2 ATRN BCL7A BET1L BGN BMP4 BMP6 C11orf24 C1orf122 CABLES1 CACNG6 CADM3 CBY1 CCDC85A CCL5 CCN2
CD9 CDC6 CDH2 CDH4 CDKN2B CFH CHPF2 CIAO1 CITED2 CLDN1 CLPTM1L CMKLR2 CNN1 CNOT12 CNTN3 COL18A1 COL5A1 COL6A6 COL8A1 COPB2 CPA4 CRELD1 CRIM1 CRMP1 CRYL1
CTPS1 CTSF CTTN CTXN1 CYB5A DAAM2 DAD1 DCAF16 DDX24 DDX42 DERL1 DERL3 DGCR8 DHDDS DIO2 DIP2C DLC1 DLG1 DNAJC30 DNAJC5 DYNLL1 DYNLL2 EBF4 EDEM3 EEF2K
EFEMP1 EFHD1 EGR1 EIF4A2 ELFN2 ENTR1 ENTREP2 EOLA1 EPHX1 EPRS1 ERAP1 ERCC2 ERLEC1 ERLN ETHE1 ETV5 EVA1A EVI5 EXOSC2 FAM228B FAM234B FARS2 FBLIM1 FBXL5 FCGRT
FGF13 FILIP1L FLAD1 FRAS1 FRMD1 FSTL3 FTH1 FUCA1 GAA GALNT10 GCN1 GDF11 GDF6 GDF7 GFI1 GFRA1 GIGYF2 GJA1 GLI4 GLRB GNL3 GOLGA3 GPRC5A GRAMD4 GSE1
GSG1L2 GTF2H3 GTPBP4 GYS1 H6PD HAPSTR1 HCCS HEATR3 HEMK1 HPS5 HSP90B1 HSPA5 HSPA8 HYOU1 ICAM1 IDS IFFO2 IGFALS IGFBP3 IGFBP7 IL32 INAFM2 INSIG2 IQSEC1 ITGA10
ITGAE ITGAV KBTBD6 KDM2B KIF21A KLHL22 KLHL36 L3MBTL2 LAMB1 LARS1 LEMD3 LGALS3BP LHFPL6 LNPK LOC102724560 LOXL2 LPAR1 LRIT3 LRP8 LRRC14 LTBP3 LZTR1 MAF MAGED1 MAP7D3
MAPKAP1 MAPKAPK5 MARS1 MAT2A MB21D2 MBTPS2 MCCC2 MCL1 MCM3 MCTP1 MED24 MEGF6 METTL13 METTL25B MFSD1 MFSD12 MGP MLYCD MPV17L2 MRC2 MRTO4 MSH6 MSTO1 MTERF2 MTRR
MYCBP2 NACC2 NARS1 NAT10 NCS1 NDN NEGR1 NEK9 NF2 NFE2L3 NLRP4 NOL6 NOLC1 NOP16 NOP56 NOP9 NPAS1 NPC2 NPR2 NPTX1 NQO1 NR2F6 NSF NSUN6 NUTF2
OCRL OGFOD1 OLFM2 OPN3 OPRD1 OTOGL OXTR P2RX4 PACRGL PACSIN3 PAQR4 PARN PCDH9 PCDHB13 PCDHGA4 PCGF6 PDCD1LG2 PDE5A PDGFD PDIA4 PDXDC1 PEA15 PEX19 PGRMC2 PIP4K2B
PIP4K2C PITHD1 PITPNA PKP2 PLA2G4C PLSCR4 PMPCA PNMA8B PNPO PODXL2 POFUT1 POLR1A POLR3G PPIL1 PPM1H PPP1R26 PPRC1 PRKCSH PROM1 PRSS23 PSG4 PSKH1 PSME3 PTGES2 PTPRQ
PTPRS PTX3 PVR PXDC1 PYCR1 PYDC1 QDPR RASL10A RDH13 REEP6 RFLNA RIOX2 RNASE12 RND3 RNF121 RNF141 RNF150 RSL1D1 RTL6 S1PR3 SDC3 SDC4 SEC23B SELENOM SERP1
SFTPA2 SGPL1 SHC2 SHC3 SHROOM3 SIAE SIAH3 SIRPA SLC16A9 SLC1A4 SLC25A22 SLC25A29 SLC2A1 SLC33A1 SLC35B4 SLC38A12 SLC46A1 SLC7A11 SLC7A14 SLIT3 SMIM29 SNRPN SNX12 SOX10 SPATA21
SPATA2L SPRY2 SPRY4 SPTBN2 SRGN SRPRB SRPX2 STC2 STIMATE STMN3 STYXL1 SULF1 SURF6 SUSD2 SYT7 TAF13 TAGLN TBC1D13 TBC1D9B TCAF1 TFCP2L1 TFEB TGFB2 THBS2 TIMM10B
TIMP2 TM2D1 TM2D2 TMEM120B TMEM132A TMEM14C TMEM167A TMEM248 TMEM43 TMEM45A TMEM50B TNS3 TOMM40 TPD52L2 TPM1 TPM2 TRHDE TRIM16 TRIM22 TRIM27 TSPAN33 TTLL12 TUB TUBA1A TUBB3
TXNRD1 TYRP1 UBAP2L UBASH3B UBE2G2 UBE2Z UBQLN4 UCK2 UGCG ULK2 UMPS UNG UROS USP17L7 USP32 USP36 USP40 UTP15 UTP20 VEGFA VWA1 WDR12 WDR3 WNT5B XPO5
YIPF5 YTHDF2 ZBTB47 ZC3H14 ZC3H7B ZDHHC24 ZDHHC9 ZER1 ZFPL1 ZNF175 ZNF232 ZNF35 ZNF460 ZNF491 ZNF512B ZNF551 ZNF577 ZNF582 ZNF677 ZNF696 ZNF835

Study: GSE77108
